Organism: Homo sapiens
Source: Harmonizome dataset Carcinogenome Chemical Perturbation Carcinogenicity Signatures
Set type: small molecule perturbation
Association: gene-small molecule perturbation associations by differential expression of gene following small molecule perturbation
Measurement: gene expression by L1000 assay

Increased expression (27):
MEF2C, CCP110, ADO, KDM5A, HMOX1, ACAA1, NOTCH1, BTK, HSD17B11, MYL11, CSRP3, TNNI1, RRP12, GARRE1, CADPS2, FOXM1, CKM, FBXL12, AGR2, CASP7, GOLGA8F, TNNC2, ZEB2, TSTD1, NRBF2,
MYL1, MYBPH

Decreased expression (6):
CHMP4B, HSPA1A, THAP11, PRRX2, RBM7, EGLN2

Gene set: CRCGN015_MCF10A.TP53.M_24H:G20
2,4-dinitrotoluene 33.0 um perturbation at 24 h in MCF10A.TP53.M (Carcinogenome)
